# Mesna

Organism: Homo sapiens
Source: Enrichr library LINCS L1000 Chem Pert Consensus Sigs
Set type: genes differentially expressed after treatment with a drug or compound
Resource: https://maayanlab.cloud/sigcom-lincs/#/Download

Up-regulated or higher (247):
FIS1, BGN, MMP3, EMILIN1, GPX1, AK1, ID1, TUBA4B, ID3, IL13RA2, IRAK1, DPT, MFAP4, HMGB3, MAGEA3, TM4SF4, PCOLCE, CTSZ, ATF5, CLGN, UGT2B4, SETBP1, TMEM45A, SRSF6, PLP1,
NKG7, HABP2, IGF1, CYP2C18, CCNB1, DPYSL2, SLC6A15, SLPI, C1QA, TAGLN2, IFT25, SDC2, CNPY3, CFAP298, SIGMAR1, CIAPIN1, LEFTY1, ANXA5, COL6A1, FXYD6, SNRNP40, CXCL12, COL14A1, ACTG2, IFITM3,
SPINK1, ERG28, SLC35F2, DDR2, TRIP13, MNS1, COL6A2, TAF9B, UFC1, IFI44L, PDHA1, CEACAM6, FXYD1, TNFRSF10B, RPL10, SMARCE1, MAGEA6, GNLY, GPM6B, SFRP1, S100A7, PTPRZ1, ENPP2, OXA1L, TMC5,
BIN1, GINS2, PALLD, ISOC1, PDGFRA, DLK1, SHOX2, CYTH4, RNASET2, SSR2, TENT5A, CIB1, GOLT1B, TPM2, LSP1, ZC2HC1A, PCOLCE2, OLFM4, MAGEA1, FERMT1, ADH1C, CRABP1, ZC3HAV1, VKORC1, RAB5C,
GOLGA8A, SDC1, CRELD2, PHF10, MAGEA12, PPP2R5E, BCHE, FCGBP, TOM1L1, SSR4, LPCAT1, GSTT1, TSPAN8, HOPX, TWIST1, BMP2, GLI2, CRP, NUP85, OGN, PDZRN3, PPOX, GNG11, FA2H, AKR1D1,
JPT1, LAMA2, AKR1A1, RNASE1, ANO1, ZNF232, INHBE, MOXD1, DPY19L1, VNN1, PDLIM2, SMCO4, GAS2, OLFML3, TCN1, CLEC2B, SERPINA7, CKLF, FGL1, TDG, SOX4, PLEKHJ1, DHRS9, IDH2, PRTN3,
MPDZ, TUBB, C1QB, ASCL1, POGLUT2, NDUFS2, HMG20B, SRD5A1, HAMP, CFD, TUBB3, ZFHX4, CDC25B, ADGRG6, SERPINB4, FRMD4A, DUSP7, CSRP1, PRELP, SPON2, MT1X, MBP, SYNM, PNMA1, HPGD,
CDCA4, SHB, RTL8C, CCL13, EIF1AY, TOX3, CDC42SE1, LGR4, LGALS4, SNX7, MYH11, NUP62, CX3CR1, GABRP, PTGFR, VSIG4, CD209, PEG3, GSTP1, ZFP36L1, SORBS3, DEFB1, DLG5, SAA4, KLK11,
COL3A1, MFAP2, LIMCH1, TCF4, DHRS7, S100P, LTB, CD99, TYRP1, ZDHHC6, MARCKS, MMP2, HSD17B2, MYL9, SERPINB3, SSPN, GABRE, DDX3Y, PIMREG, PRDX4, DCN, PPP1R3C, ISLR, SLIT3, COL4A6,
CLCA2, C7, B4GAT1, CCL20, DUOX2, NFATC3, KRT81, NFIB, CPS1, FLNA, PRRC2C, PON3, NFKBIB, APOD, DNPH1, CALD1, MUC5B, GOLGA8H, CHEK1, ADH5, USP9Y, HLA-DQA1

Down-regulated or lower (240):
ABAT, ABCC4, ACSM3, ACTR3B, ACYP2, ADCY1, ADM, AGT, AKAP12, ANXA2, AP1AR, APOC1, ARMCX3, ATF3, ATP1A1, ATP8A1, BASP1, BCAT1, BEX4, BTG2, CA12, CADM1, CAMK2B, CAMK2N1, CAV2,
CCNG2, CD36, CD55, CD59, CD9, CDH6, CEMIP, CHST2, CITED1, CITED2, CLCN3, CLDN4, CLIC3, CLIC4, CLU, COCH, COG5, CPB1, CPPED1, CRISPLD2, CRNKL1, CST1, CST3, CTSB, CXCL9,
CYP1A1, CYP1B1, DCPH1, DLC1, DLD, DNAJA3, DNAJC6, DNM1L, DOCK9, DUSP5, EIF3M, ELOVL5, EMP1, EPCAM, EPHB6, ERAP1, ERAP2, FBXL5, FHIT, FLOT1, FN1, FOSB, FRY, FUCA1, G0S2,
GABARAPL1, GAD1, GADD45B, GATA3, GJA1, GLDC, GMCL1, GMPR, GPRC5B, GRIA2, HACD1, HBD, HDAC9, HDDC2, HECA, HERPUD1, HP, HS2ST1, HTATIP2, ISYNA1, ITFG1, ITGB1BP1, ITM2A, JARID2, JUNB,
JUND, KANK1, KIAA0513, KLHDC2, KRCC1, KRT23, LDHB, LEF1, LRIF1, LRP4, LTF, LXN, LY75, LYZ, MAST4, MCOLN1, MCTP1, MERTK, MICB, MMP9, MPHOSPH8, MPO, MRPS2, MSMO1, MSRB2,
MTA1, MYL6B, MYO6, MYOF, NAMPT, NBAS, NCOA1, NEDD9, NEO1, NFIL3, NLRP2, NOX4, NPY1R, NRCAM, NRGN, NTS, NUDT4, OPN3, OSBPL10, OXR1, OXTR, PAK1, PAM, PCP4, PCTP,
PDGFC, PDP1, PDPK1, PHACTR2, PHLDA2, PINK1, PIP5K1B, PLCB1, PLEKHF2, PLIN2, PLPP1, PLXNA2, PMP22, PNKP, POSTN, PPM1H, PPP1R15A, PPP2CA, PRAME, PRKAR2B, PRPF4, PTPRG, RAD23B, RARRES1, RERE,
RHOB, RIT1, RNF6, RRP8, RRS1, S100A10, S100A12, SAT1, SCGB2A2, SCUBE2, SEC14L1, SELL, SEMA3G, SERPINA1, SERPINE2, SERPINI1, SGK1, SH3YL1, SHROOM2, SIAH2, SIDT2, SLC15A2, SLC17A3, SLC26A2, SLC38A2,
SOD2, SORL1, SORT1, SOX17, SPARCL1, SPINT2, SSBP2, ST6GALNAC5, STC2, STK38L, STX12, STX3, SYNGR3, SYT1, TACSTD2, TAP1, TFEC, TMEM158, TMOD1, TMT1A, TNFSF10, TNFSF4, TNNT1, TOMM20, TPD52L1,
TPM4, TRAPPC3, TRIB2, TRIM44, TSC2, TSC22D1, TSPAN7, TUFT1, UCHL1, VLDLR, VPS28, VTCN1, ZMAT3, ZNF91, ZSCAN18
